# LJP006 BT20 24H-AZD-7762-3.33

Organism: Homo sapiens
Source: Enrichr library LINCS L1000 Chem Pert
Set type: genes differentially expressed after treatment with a drug or compound
Resource: https://clue.io/

Up-regulated or higher (60):
AOC1, ASNS, ATP1B1, BCL6, BTG1, BTG2, C5AR1, CCND3, CD55, CDKN1A, CEMIP, CFB, CHI3L1, CHL1, CHST2, CITED2, COL1A1, COL1A2, COL3A1, CPE, CSRP1, CTH, DNAJB9, DPP4, ENPP2,
FAM13A, FOLR1, GADD45A, GLRX, GLUL, GNAS, H1-2, H2AC6, H2BC12, H2BC12L, H2BC21, H2BC5, H2BC6, H2BC7, ICAM1, JUNB, MME, NEFL, NFKBIA, NSG1, NUPR1, PEG3, PLD3, PMAIP1, PTN,
RELB, RGCC, SELENOP, SERPINF1, SERPINI1, SLC25A4, SMPDL3A, SSBP2, TMEM259, TSC22D3

Down-regulated or lower (50):
PROM1, EMP1, FSTL1, NFIB, MYBL2, EVL, VPS35, FXYD5, ZNF217, AKR1B1, RALGDS, CD24, SFN, LY75, USP22, TXNDC9, ARL4C, IGSF3, S100A7, SLC16A3, TACSTD2, KRT19, ALDH1A3, CAV1, DUSP3,
FLNA, EPCAM, LGALS1, BCAP31, JCHAIN, CBR3, MACF1, LIMS1, MGP, FHL1, MMP3, TPM1, ADGRG6, AP2B1, SPOCK1, CCND1, S100A2, AKR1C2, ITPR3, LBR, AK4, PLK1, CRIP1, RGS1, APOBEC3B
